CDK19 KNOCKDOWN HUMAN GSE38061 SAMPLE 1939
Homo sapiens, KEA3, kinase perturbations GEO library

Content: genes that change after a single kinase is perturbed (GEO study)

Genes (263):
DLG4, STPG1, LOC283588, KLF12, MAOB, RNASE1, ETFDH, NUP88, ATG4A, BORCS7, ITPR3, GOLGA6B, HOXA1, DRAM1, TFDP2, RAET1E, WNT16, CSTA, RO60, ANKRD20A4P, NR5A2, SATB2, ELL2, TTLL7, SERPINB8,
KLHDC8B, ATF5, PRKG1, IDI1, CORO2B, LIG4, SORL1, ZFYVE1, ITPR2, SLC6A16, LYPD6B, ARHGAP24, S100A1, LIFR, FER1L4, ELOVL6, ZNF204P, HECW2, APLP1, GKAP1, ACAP2, H2BC21, DIP2B, SLCO1B3, ATOSA,
DLEU2, RPS6KA5, MYH15, UST, MORN4, RHOBTB3, MPZL3, DLX2, CASTOR2, CYP4F22, CXCL8, JMJD1C-AS1, ATP10D, STARD4, ST6GALNAC2, KCNG1, SPTSSB, PIP4K2A, CPA4, JPX, TPST1, LOC100130713, CDK11B, SLC7A8, GLI1,
ABHD3, ETNK1, MALT1, CLIC3, PIGC, TP53INP2, TCAF1, TRIML2, PXDN, INHBE, ATOSB, LPIN1, CLN5, INTS8, H4C15, LYST, TMEM165, TMEM41B, SKAP2, VWA7, ABCA12, TMTC1, SPRR2D, ATG14, FAABTP,
MIR181B1, WASHC3, OSBPL11, CASK, PPM1N, C6orf47, INSIG1, PHTF1, TLN1, GEM, CAPS2, PBX1, ZBED8, NEMP1, CYP4F2, KIF3A, TEX36, PLA2G10, RDH12, SLC30A4, IFNLR1, TUBA1A, UTRN, CEP97, DNMT3B,
HYAL1, CYP2C19, MDGA1, C1orf210, DNAJB4, ZNF83, MYPN, AOPEP, RBM24, TMEM50B, ANKRD50, MANF, GRAMD1B, B3GNT5, PPIL6, IFT57, HRG, KIF5A, SGCE, VPS13A, RIPK1, SPX, RPS20P27, DUSP1, TMEM167A,
RAB13, TM4SF19, LGR4, EML1, NEURL1, KRT10-AS1, LYG1, MLLT11, AS3MT, ZNF804A, CCDC62, DPEP1, OSCP1, FAM227A, DIPK1A, DKK1, ZNF271P, MIR15A, MEAK7, GPR87, HIVEP2, FRRS1, CORIN, LOC100128288, STX11,
TMTC3, TMED7, LMLN, PTPDC1, REEP3, SERPING1, SEMA6A, PRPH, CHD2, NXPE3, ANXA10, CLIP1, MPIG6B, PMAIP1, PPP4R1, SIRT4, ZBTB17, AMOTL1, CDK19, LOC389765, MTERF2, ACER3, PALLD, CRELD2, OPTN,
NCOA7, IFT88, SIAE, NRG4, KATNAL1, EID3, STYXL1, KDM7A, SLC41A2, GJB4, ZKSCAN3, SNORD42A, ATG12, ARHGEF34P, DIRAS3, SRD5A3, IL1R1, SCARNA9, ASCC3, MDH1B, MAB21L3, P2RY2, RNF103, CRLF2, JUNB,
LAMC1, ST3GAL6, HSPB8, TMEM168, HMGCS1, SNORD54, FBXL19-AS1, FITM2, AGPAT4, KRCC1, CORO6, CPM, ABCB1, CEP19, DUSP10, FLNC, SATB1, TBC1D19, CYP4F11, PDGFC, TMEM107, MIR221, TAF13, PRKAA2, UTS2B,
DNAAF11, KIAA0513, MIRLET7F1, SEL1L, CRIP2, MOCOS, GRHL1, CDKN2B, SEMA3C, RDH11, BEST1, SCG2, JHY
